CPC016 A375 6H-pi 828-10.0
Homo sapiens, Enrichr library LINCS L1000 Chem Pert

Set type: genes differentially expressed after treatment with a drug or compound
Resource: https://clue.io/

Up-regulated or higher (23):
ARFGAP1, CA14, CCND2, CLEC4A, COA1, CPNE6, CYP2A7, DDX17, DYRK2, EI24, HACD3, INKA2, MAP2K5, MPZL1, ODR4, OGFRL1, P4HA2, PTPN21, RAD50, SZRD1, TAF1A, UCP3, WBP1L

Down-regulated or lower (19):
- AP1M2 (adaptor related protein complex 1 subunit mu 2)
- ATP8B2 (ATPase phospholipid transporting 8B2)
- BSPRY (B-box and SPRY domain containing)
- CDH10 (cadherin 10)
- CLN3 (CLN3 lysosomal/endosomal transmembrane protein, battenin)
- DYNLL1 (dynein light chain LC8-type 1)
- EED (embryonic ectoderm development)
- FMO2 (flavin containing dimethylaniline monoxygenase 2)
- HSPH1 (heat shock protein family H (Hsp110) member 1)
- IGHM (immunoglobulin heavy constant mu)
- KLHL21 (kelch like family member 21)
- LPGAT1 (lysophosphatidylglycerol acyltransferase 1)
- MELK (maternal embryonic leucine zipper kinase)
- NREP (neuronal regeneration related protein)
- PHGDH (phosphoglycerate dehydrogenase)
- RFX5 (regulatory factor X5)
- RITA1 (RBPJ interacting and tubulin associated 1)
- SCP2 (sterol carrier protein 2)
- ZNF586 (zinc finger protein 586)
